Organism: Homo sapiens
Source: Harmonizome dataset Tahoe Therapeutics Tahoe 100M Perturbation Atlas
Set type: drug perturbation
Association: gene-drug perturbation associations by differential expression of gene following drug perturbation
Measurement: gene expression by RNA-seq

Increased expression (100):
HDAC9, NFAT5, PDE4B, SSBP2, ADAM10, KMT2E, ECT2, ZNF292, ITGB1, GOLGA4, HSPA5, CCNL1, ZEB1, PDE4D, TBL1XR1, NAMPT, PPP2R2A, DSCAM, SOX6, CDC73, EZR, ZFAND3, PICALM, VCL, TXNRD1,
PDGFC, RBPJ, WAC, SAMD4A, EGFR, RBM39, PUM2, MATR3, CSDE1, KDM3A, EVI5, MLLT10, LPP, SLC38A2, DYRK1A, HSPA9, ADAM9, MED13L, GARS1, NCKAP1, CNOT6L, UBE2D3, EML4, NUP58, VPS13A,
EPS8, TFG, JMJD1C, FUBP1, DHX15, FBXO11, PPP3CA, HSPA8, ECPAS, PDS5B, TNRC6B, IBTK, CAMTA1, PSMD14, LCORL, IMMP2L, SREK1, RTN4, YAP1, TNPO1, LUC7L3, ERO1A, KDM6A, RUSC2, BTAF1,
MED13, ATP2A2, QKI, MSI2, POU2F1, STRN3, RAD23B, EIF4A2, PGK1, TMEM41B, CRIM1, PRELID2, CPED1, TMEM39A, SFPQ, SUCO, GSK3B, BIRC6, TXNL1, NBAS, FAT1, EXT1, PIAS2, DPYD, POTEF

Decreased expression (100):
PTMA, GAPDH, RPS6, TPT1, RPL35A, RPS8, ACTG1, RPS19, RPL34, RPL9, RPS3, RPL26, RPL37A, RPLP2, RPL36, TMSB10, RPLP1, PFN1, NUCKS1, RPL19, RPL32, S100A6, RPS12, RPS27A, RPL31,
RPS23, RPS29, RPL17-C18orf32, RPL13A, S100A4, MT2A, RPL12, RPS17, FTL, RPL23, RPL35, RPL8, S100A9, RPS14, RPL28, RPL30, RPS11, RPS27, ARL4C, VIM, RPL27A, RPS25, RPS24, TUBB, HSP90AA1,
RPS13, UQCRB, RPL11, RPS16, RPL38, SCD, KHDRBS1, CCND1, RPL37, RPL27, RPL18, RPL36A, PRDX2, RPL7A, NDRG1, RPS10, FN1, UBA52, NACA, LOC102724023, SPRY1, RPS15, RPLP0, VDAC1, BMP10,
PTPRF, WSB1, ACBD3, RPS28, CALM2, TUBB4B, EIF1, MYL12A, IRF2BP2, SEC61G, IFITM3, RPL10A, PSMA7, HLA-B, HSPB1, ST13, TPM4, SERPINB1, RPS21, MTDH, TPI1, SERPINE1, POLR2L, MINDY2, TMEM158

Set: Menadione_SNU-1
Menadione perturbation in SNU-1 cell line (Tahoe Therapeutics)
